Organism: Mus musculus
Source: Enrichr library HDSigDB Mouse 2021
Set type: gene signatures collected for Huntington's disease research
Resource: https://www.hdinhd.org/

Genes (538):
Tfpi, Pdia2, Negr1, Ift27, Nrarp, Drg1, Ccl2, Irf2bpl, Mpst, Emp3, Vamp5, Kcnc3, Reps1, Trim54, Acox1, Kcng2, Lrp1, Coa3, Tapbpl, Zdhhc7, Pelo, Qdpr, Lbx2, Tiam2, Nnmt,
Rpl15, Gale, Pir, Ano6, Bcl2l1, Notum, Slc16a1, Asl, Maged2, Zfand2a, Nsg1, Rpl24, Polb, Slc5a9, Bahd1, Dpp9, Sass6, Prorp, Dld, Pkig, Ltb, Rrp1b, Mgmt, Praf2, Onecut1,
Snap91, Stx1b, Coro2b, Prkar2a, Serinc5, Sh3bgr, Ptger4, Ccdc61, Zmat5, C9, Apex2, Rsph1, Smox, Ldhb, Zfand6, Tbcd, Tef, Fbxo22, Tbcb, Nme6, Rmi1, Wsb2, Ago2, Egln1, Nipsnap3b,
Smarcal1, Efnb3, Il10rb, Tep1, Pcgf2, Pmm2, Leo1, Slc66a2, Trpv2, S100a13, Atrip, Fn3k, Dok4, Hid1, Unc13c, Nr2c1, Ndufs8, Mrpl9, Plxnb1, Slc9b1, Dhx58, Ldha, Apoc2l, Ezr, Slx1b,
Wipi1, Sncg, Klhdc8b, Ttc12, Irs2, Myl9, Mgst3, Hps1, Cpox, Hnrnpab, Ptrh2, Dars2, Lrwd1, Prickle3, Gmpr, Usp39, Dhcr7, Gpha2, Sult2b1, Hp, Bcdin3d, Tsnax, Prpf40b, Aurka, Egf,
Pfkl, Ube2l6, Ak4, Mlph, Ctc1, Tm7sf2, Krt7, Dgkh, Cln6, Gab2, Csrp2, Ddt, Pin1rt1, Slc11a2, Etfb, Rgs9, Prkci, Xpnpep1, Dusp22, Gnl2, Kcnk1, Mfge8, Homer2, Pbxip1, Nefm,
Klf6, Il31ra, Kctd16, Mrps15, Ppm1l, Ndufb8, Etv2, Vps16, Tmem74, Dgka, Ppp2r2b, Gmfg, Zeb1, Wdr5b, Pex5l, Trmt6, Ogfod3, Gnb5, Stard3nl, Hoxb5, Slc38a6, Shb, Stard4, Rab13, Prpsap1,
Mad2l1bp, Ccdc14, Nudt7, Csrp1, Rtn2, Nppb, Irf9, Rgl3, Slc39a6, Uba3, Rph3al, Ifna14, Coro2a, Dio1, Pogk, Dtx3, Slc18a1, Sbf2, Pprc1, Chat, Zmat2, Eef2, Isyna1, S1pr5, Cfap61,
Mtif2, Srrm1, Arfgap1, Chrnb1, Ap1g2, Disp3, Rab15, Mpdu1, Lta4h, Adhfe1, Dpagt1, Gpx8, Mrpl48, Tmcc3, Arhgap18, Samm50, Ifi44l, Ogdh, Gpr139, Mbd1, Tle4, Tmem150a, Commd9, Rgl2, Lypla2,
Xkr7, Insl3, Ivd, Znhit1, Pithd1, Mpzl1, Nme3, Igfbp6, Pomgnt2, Tesc, Anapc5, Nprl2, Mrpl58, Ocm, Dpp6, Golga5, Arhgef3, Axin2, Zhx2, Nfatc2ip, Olfml3, Osbpl11, Engase, H2bc14, Mcub,
Xrcc5, H2bc6, Noxa1, Rec8, Cyp20a1, Rae1, Rpl21, Bcat2, Ikbkb, Slfnl1, Cdc20, Cdk18, Tekt2, Wdr27, Adam17, Pfkfb4, Vgll4, Arpc3, Gclc, Ubb, Ifrd2, Rcbtb2, Chek2, Maea, Tmem64,
Kctd14, Dbndd2, Shc1, Nexn, Ptbp3, C1qtnf4, Tpm1, Clpb, Mfsd2a, Gas2l3, Naaladl2, S100a6, Rps15, Gmeb1, Rrad, Smagp, Tmprss7, Ttf2, Srpk1, Amt, Plekhh1, Per1, Abca7, Ssbp4, Imp4,
Prkcz, Desi1, Jun, Fdft1, Umodl1, Magix, Tmem11, Kcnd3, Uqcrfs1, Tgfb1, Cerk, H2bc15, Acsl3, Eif3d, Cdkl3, Ano10, H2bc21, Rint1, Gpkow, Gadd45a, Cx3cl1, Psmb8, Pcbp3, Nsf, Heatr5a,
Sema4d, Ndufaf6, Acy1, Cryba2, Sez6l2, Naalad2, Eps8l2, Blcap, Cklf, Rerg, Magi3, Ccdc51, Slc25a30, Tspan1, Nsmce1, Pde4b, Clmn, Slc8b1, Opa1, Hmga1, Rasd2, Sgpl1, Pcyt2, Tead2, Abhd14b,
Atrnl1, Drc2, Bdh1, Vill, Jakmip2, Coa8, Eml3, Gnpat, Dnpep, Cxxc1, Camk2n1, Ptpru, Grk4, G3bp2, Olfm1, Pigl, Sptbn4, Lad1, Fam163a, A3galt2, Fev, Mks1, Ankrd9, Lenep, Mad2l2,
Ercc1, Exosc9, Cyb5r4, Srp68, Csgalnact1, Ctrl, Igf2, Tead3, Nim1k, Dnaaf5, Drc12, Azin2, Rab37, Tshz3, Yif1b, Tlcd3b, Gse1, Rangrf, Plod3, Spice1, Timeless, Wfdc1, H2bc18, Nqo1, Bcar3,
Sec24d, Snx18, Rpl18, Sgk1, Shisal1, Hand1, Rpl6, Specc1l, Usp2, Rps16, Tmem43, Mvd, Bag2, Xylt2, Cdc26, Prrc1, Trpm4, Fezf2, Lsg1, Afap1, Megf11, Ube2q2, Ets2, Iws1, Smad4,
Inhba, Tagln2, Htra4, Sntb1, Orai1, Eef1b2, Hoxc6, Pnkp, Fance, Rps10, Sirpa, Duox2, Rsph9, Fhl3, Mdc1, Hunk, Atp6v1g2, Sec24a, Eif3f, Prdm9, Dnajc14, Xpnpep2, Zpbp2, Susd1, Slc25a38,
Ajuba, Megf10, Rras2, Pabpc4, Bmp1, Hadh, Cisd3, Bmp4, Tdrd9, Arpp19, Tpbg, Echs1, Sctr, Sh3glb2, Cib1, Crk, Urod, Tnnc2, Hoxa11, Bmf, Kdm6b, Cdk6, Mapk3, Tdrd5, Thra,
Gria2, Tmem161a, Slc37a1, Slamf9, Zmynd10, Mki67, Timp1, Pum3, Kcnc1, Dsp, Taldo1, Rdm1, Cbx6, Racgap1, Fdxr, Ltk, Chaf1b, Plcd1, Camta1, Dnajc24, H2bc12, Ubc, Zfand2b, Eif3h, Tuft1,
Prkd2, Pdp1, Ogn, Disp2, Vapb, Plcl1, Thoc6, Trim46, Begain, Pde7b, Efna2, Mt3, Zbtb14, Sh3rf1, Rpl13a, Rgs2, Alk, Tec, Klhl42, Hnrnpdl, Syp, Cript, Large1, Pusl1, Ybx1,
Vtcn1, Rnf125, Spout1, Csl, Osgin1, Ssr4, Suox, Ing2, Furin, Igbp1, Hspb6, Metrnl, Slc28a2b

Gene list: HttQ74 Changed Genes After 5 D Of Induction In PC12 Cells GSE10581
Study: GSE10581
